BRD-K35960502_NICLOSAMIDE_SKM1_6.0_h_10.0_um
Homo sapiens, Harmonizome dataset LINCS L1000 CMAP Signatures of Differentially Expressed Genes for Small Molecules

Set type: small molecule perturbation
Association: gene-small molecule associations by differential expression of gene following small molecule perturbation
Measurement: gene expression by L1000 assay

Increased expression (98):
- 1060P11.3
- ABCC4 (ATP binding cassette subfamily C member 4 (PEL blood group))
- ACKR3 (atypical chemokine receptor 3)
- ADGRL4 (adhesion G protein-coupled receptor L4)
- ADM (adrenomedullin)
- ANPEP (alanyl aminopeptidase, membrane)
- ANXA3 (annexin A3)
- AQP1 (aquaporin 1 (Colton blood group))
- AREG (amphiregulin)
- ASNS (asparagine synthetase (glutamine-hydrolyzing))
- BCL3 (BCL3 transcription coactivator)
- BEX4 (brain expressed X-linked 4)
- BIRC3 (baculoviral IAP repeat containing 3)
- BTG1 (BTG anti-proliferation factor 1)
- BTG2 (BTG anti-proliferation factor 2)
- CA4 (carbonic anhydrase 4)
- CAV2 (caveolin 2)
- CD74 (CD74 molecule)
- CD9 (CD9 molecule)
- CDK14 (cyclin dependent kinase 14)
- CHST15 (carbohydrate sulfotransferase 15)
- COX7A1 (cytochrome c oxidase subunit 7A1)
- CPE (carboxypeptidase E)
- CXCL10 (C-X-C motif chemokine ligand 10)
- CXCR4 (C-X-C motif chemokine receptor 4)
- CYP51A1 (cytochrome P450 family 51 subfamily A member 1)
- CYTIP (cytohesin 1 interacting protein)
- DDIT4 (DNA damage inducible transcript 4)
- DIPK1A (divergent protein kinase domain 1A)
- DUSP1 (dual specificity phosphatase 1)
- DYNLT1 (dynein light chain Tctex-type 1)
- EIF5A (eukaryotic translation initiation factor 5A)
- EPAS1 (endothelial PAS domain protein 1)
- FABP4 (fatty acid binding protein 4)
- FADS1 (fatty acid desaturase 1)
- FDFT1 (farnesyl-diphosphate farnesyltransferase 1)
- FHL1 (four and a half LIM domains 1)
- FTH1 (ferritin heavy chain 1)
- G0S2 (G0/G1 switch 2)
- H1-10 (H1.10 linker histone)
- H1-2 (H1.2 linker histone, cluster member)
- H2AC6 (H2A clustered histone 6)
- H2BC12L (H2B clustered histone 12 like)
- H2BC21 (H2B clustered histone 21)
- H2BC5 (H2B clustered histone 5)
- H3C10 (H3 clustered histone 10)
- HBP1 (HMG-box transcription factor 1)
- HDAC6 (histone deacetylase 6)
- HLA-E (major histocompatibility complex, class I, E)
- HMGCR (3-hydroxy-3-methylglutaryl-CoA reductase)
- HMGCS1 (3-hydroxy-3-methylglutaryl-CoA synthase 1)
- IDI1 (isopentenyl-diphosphate delta isomerase 1)
- INSIG1 (insulin induced gene 1)
- KLHL24 (kelch like family member 24)
- LDLR (low density lipoprotein receptor)
- MAFF (MAF bZIP transcription factor F)
- MAN1A1 (mannosidase alpha class 1A member 1)
- MEST (mesoderm specific transcript)
- MSMO1 (methylsterol monooxygenase 1)
- MTUS1 (microtubule associated scaffold protein 1)
- MVP (major vault protein)
- MYO1D (myosin ID)
- NEB (nebulin)
- NFKBIA (NFKB inhibitor alpha)
- OSBPL10 (oxysterol binding protein like 10)
- OSER1 (oxidative stress responsive serine rich 1)
- PDE4B (phosphodiesterase 4B)
- PECAM1 (platelet and endothelial cell adhesion molecule 1)
- PEG10 (paternally expressed 10)
- PLVAP (plasmalemma vesicle associated protein)
- PPARG (peroxisome proliferator activated receptor gamma)
- PXN (paxillin)
- RELB (RELB proto-oncogene, NF-kB subunit)
- RGCC (regulator of cell cycle)
- SEC14L1 (SEC14 like lipid binding 1)
- SH3GLB1 (SH3 domain containing GRB2 like, endophilin B1)
- SLC2A6 (solute carrier family 2 member 6)
- SLC39A8 (solute carrier family 39 member 8)
- SOD2 (superoxide dismutase 2)
- SQLE (squalene epoxidase)
- SQSTM1 (sequestosome 1)
- STAT1 (signal transducer and activator of transcription 1)
- TCF7L2 (transcription factor 7 like 2)
- TLK2 (tousled like kinase 2)
- TMCC1 (transmembrane and coiled-coil domain family 1)
- TNFAIP3 (TNF alpha induced protein 3)
- TNFAIP6 (TNF alpha induced protein 6)
- TRIB3 (tribbles pseudokinase 3)
- TSC22D1 (TSC22 domain family member 1)
- TSC22D3 (TSC22 domain family member 3)
- VCAM1 (vascular cell adhesion molecule 1)
- VWF (von Willebrand factor)
- XIST (X inactive specific transcript)
- YPEL5 (yippee like 5)
- ZBED2 (zinc finger BED-type containing 2)
- ZBTB20 (zinc finger and BTB domain containing 20)
- ZFP36 (ZFP36 zinc finger CCCH-type)
- ZNF586 (zinc finger protein 586)

Decreased expression (51):
- DYNLL1 (dynein light chain LC8-type 1)
- SLC43A1 (solute carrier family 43 member 1)
- RRS1 (regulator of ribosome synthesis 1)
- TXNDC9 (thioredoxin domain containing 9)
- UBE3C (ubiquitin protein ligase E3C)
- PXMP2 (peroxisomal membrane protein 2)
- SORD (sorbitol dehydrogenase)
- PNP (purine nucleoside phosphorylase)
- RPA3 (replication protein A3)
- MS4A6A (membrane spanning 4-domains A6A)
- HEXIM1 (HEXIM P-TEFb complex subunit 1)
- HSPA1A (heat shock protein family A (Hsp70) member 1A)
- APOD (apolipoprotein D)
- COG2 (component of oligomeric golgi complex 2)
- GPRC5A (G protein-coupled receptor class C group 5 member A)
- CEBPA (CCAAT enhancer binding protein alpha)
- QDPR (quinoid dihydropteridine reductase)
- EGR3 (early growth response 3)
- EFEMP1 (EGF-like fibulin extracellular matrix protein 1)
- TMEM14A (transmembrane protein 14A)
- IRX5 (iroquois homeobox 5)
- METRN (meteorin, glial cell differentiation regulator)
- HAL (histidine ammonia-lyase)
- MLEC (malectin)
- HPGD (15-hydroxyprostaglandin dehydrogenase)
- G3BP1 (G3BP stress granule assembly factor 1)
- C2CD5 (C2 calcium dependent domain containing 5)
- CORO1A (coronin 1A)
- PGBD5 (piggyBac transposable element derived 5)
- TCN1 (transcobalamin 1)
- MYC (MYC proto-oncogene, bHLH transcription factor)
- SPINK1 (serine peptidase inhibitor Kazal type 1)
- TLR4 (toll like receptor 4)
- GRIA2 (glutamate ionotropic receptor AMPA type subunit 2)
- ARHGDIB (Rho GDP dissociation inhibitor beta)
- PLAT (plasminogen activator, tissue type)
- ICMT (isoprenylcysteine carboxyl methyltransferase)
- CTSH (cathepsin H)
- GLIPR1 (GLI pathogenesis related 1)
- JPT2 (Jupiter microtubule associated homolog 2)
- CX3CR1 (C-X3-C motif chemokine receptor 1)
- DNAJC12 (DnaJ heat shock protein family (Hsp40) member C12)
- NETO2 (neuropilin and tolloid like 2)
- EIF4A3 (eukaryotic translation initiation factor 4A3)
- MXRA7 (matrix remodeling associated 7)
- CTSG (cathepsin G)
- CCNF (cyclin F)
- DEFB1 (defensin beta 1)
- AQP3 (aquaporin 3 (Gill blood group))
- SRSF6 (serine and arginine rich splicing factor 6)
- SDHC (succinate dehydrogenase complex subunit C)
